Organism: Mus musculus
Source: Enrichr library RNA-Seq Disease Gene and Drug Signatures from GEO
Set type: genes differentially expressed between conditions of a GEO RNA-seq study
Resource: http://www.ncbi.nlm.nih.gov/geo/

Up-regulated or higher (497):
Hba-a1, C1s1, Glul, Epyc, Hsp90aa1, Rpn2, Msi2, Hnrnpk, Fbn1, Pbxip1, Sesn3, Rpl13a, Itgb8, Rps4x, Ctdsp2, Atp5f1a, Atrx, Col1a1, Sema3c, Igfbp7, Pcolce, Cntnap5a, Macf1, Rps15a, Col9a3,
Sod3, Calm2, Syt11, Ftl1, S1pr3, Glg1, Ank, Elovl5, Islr, Itm2b, Nefl, Rps18, Atp5f1b, Srsf5, Rbm39, Gm28438, Ccnd2, Cybrd1, Eif4g1, Hnrnpa1, Ctsl, Prkar1a, Dcn, Col5a1, Rpl10,
Hspa8, Tagln2, Tcf12, Tuba1b, Ptp4a2, Lama2, Rcn3, Ndrg2, Gm21092, Olfml2b, mt-Co2, Hsp90ab1, Mest, Sorbs2, Mmp14, Ptprz1, Sdf4, mt-Cytb, Sparc, Gm28661, Cdh2, Scarb2, Ctsb, Tcf4, Rhoa,
Col12a1, App, Plagl1, Hsp90b1, Serinc3, Abca8b, Anxa2, Serping1, Itgb1, Npm1, mt-Nd6, Ehd2, Aldh1a1, Myl6, Nucleolin, Gpm6b, Morf4l2, AC152063, Smoc2, Gpc3, Ctsd, Hmgb1, Rpl32, Rpl7a, Ptma,
Agrn, Col5a2, Sparcl1, Bsg, Itm2c, Adamts2, Vldlr, Flnb, Igfbp5, Tmem59, Lamb2, Fbln5, Btg1, Lama4, Hdlbp, Ppic, Lum, Gapdh, Col6a3, Son, Eln, Alas2, Peg3, Gm29216, Pik3r1,
Arhgdia, Snrnp70, Abca8a, Notch2, Rps3, Chd3, Cd63, Trip12, Lamp1, Akap12, Lamp2, Itm2a, Anapc5, Pebp1, Col28a1, Ddx17, Sema3b, mt-Nd1, Dag1, Rps2, Txnip, Tmed10, Arcn1, mt-Co3, Rps27a,
Ctnnb1, S100a6, Sptan1, Tspan3, Rgs5, Clcn5, Ubc, Arpc1b, Eef1a1, H3f3a, B2m, Fbln2, Grn, Rbm3, Adgrl3, Zpld1, Cldn1, Rps20, Akr1a1, Mmd2, Capn6, Gnai2, Arnt2, Itga7, Map1b,
Ywhae, Igfbp6, Sf3b1, Cttn, Col11a1, Rpl41, Hnrnpu, Mrfap1, Ywhab, Fat1, Prnp, Pkm, Grik3, Rcn1, Aplp2, Aldoa, Cgnl1, Zim1, Emp1, Nudt4, Adamts17, Prrc2c, Gm15500, Srrm2, Rtn3,
Ttyh1, Grb10, Sdc2, Fndc3b, Gm7336, Stmn2, Tgfbi, Olfml2a, Ctnna1, Rsrp1, Rab31, Cd81, Nedd4, Cald1, Col14a1, Slc16a1, Ednrb, Timp2, Vcp, Plk2, Igsf3, Lgals1, Smoc1, Hbb-bt, Nid2,
Postn, Pabpc1, Cdh11, Nid1, Aebp1, Laptm4a, Serpinf1, Bgn, Itgb3, H1f0, Col9a1, Gm10275, Ckb, Sec61a1, Gfap, Ywhag, Ptn, Serinc5, Ccnd1, Calu, Fth1, Surf4, Cplx2, Rrbp1, Pygb,
Rpl6, Rplp0, Tecta, Tubb2a, Dhh, Ctnnd1, Piezo2, Tgfbr3, Rplp1, Igfbp3, Gpr37l1, Prss35, Tm4sf1, Actn4, Rps11, Flna, mt-Nd5, Thbs1, Nap1l1, Rpsa, Rps15, Col26a1, Vcl, Matn2, Pdia4,
Cdh19, Dync1h1, Hnrnpf, Il6st, Sema6a, Ddx5, Leng8, Cnn3, Actg1, Nefm, Add3, Mtch1, Ttc3, Arf1, Tpt1, Rack1, Rpl34, Scrn1, Nrep, Cd164, Angptl2, Atp1a2, Pdgfra, Huwe1, Rpl31,
Tm9sf3, Mboat2, Ubb, Tnxb, Gria2, Sdcbp, Cfl1, Ptch1, Eif4g2, Timp3, Zeb1, Sptbn1, Rpl26, Sh3pxd2b, Slc38a6, Hnrnpa2b1, Sdc3, Slc1a3, Col6a1, Rpl17, Nrp2, Atp1b2, Serpine2, Rpl19, Rpl3,
Sostdc1, Tubb5, Dpysl3, Nisch, Ltbp3, Bmp1, Anxa5, Bicc1, Kif1b, Gm15459, Atp1a1, Loxl2, Dlk1, Cltc, Eif4a1, Igf2, Eif4a2, Tmod2, Col16a1, Iqgap1, Pxdn, Col18a1, Ddb1, Snhg11, Ltbp4,
Psap, Col6a2, Pam, Fibin, Vcan, mt-Nd2, Srsf11, Calm3, Prph, Rps6, Eef2, Axl, Fgfr1, Maged2, Vim, Fstl1, Tgfbr2, Rps3a1, Tpm4, Alcam, Rps9, Ddx3x, Rpl4, H3f3b, Ncam1,
Ppia, Kirrel1, Nr2f2, Fus, Pdgfc, mt-Nd4, Igf1, Tenm3, Cpe, Rps17, Scn3b, Hbegf, Hnrnph1, Mmp2, Trpm3, Actb, Col25a1, Sulf1, Gpi1, Gask1b, Lrp1, Ogn, Hspa5, Tnc, Gnas,
mt-Nd4l, Rpl9, Cav1, Apoe, Morf4l1, Oat, Gsn, Ppib, Selenop, Tuba1a, Tmsb4x, Nopchap1, Rps8, Noct, Itgav, Thbs2, Cavin1, P4hb, Ogt, Pgk1, Myh8, Col4a2, Sorcs1, Anxa6, mt-Co1,
Antxr1, Tmem64, Nrp1, Atp2a2, Col1a2, Dst, Kif5a, Ano6, Gnb1, Serpinh1, Fkbp9, Tpm1, Ahnak, Rps14, Pdia3, Col3a1, Marcks, Ptms, Ywhaz, Sh3pxd2a, Ywhah, Igfbp4, Fbn2, Cp, Slc25a4,
mt-Atp6, Col8a1, Ltbp1, Calm1, Kcnj10, Ctxnd1, Canx, Calr, Copa, Ywhaq, Eef1g, Rps5, Nfe2l1, Lamb1, Eef1b2, Rps24, Col4a1, Hnrnpa3, Sorcs2, Hbb-bs, Lrp6, Aspn, Col15a1, Hba-a2, Dbi,
Maged1, Rpl7, Fn1, Ddr2, Cst3, Apod, Lamc1, Cd34, Pafah1b1, Thbs4, Plod1, Spred1, Nucb1, Rpl21, Fkbp10, Csn3, Arf4, Slc25a3, Olfml3, Txndc5, Ank2, Cntn1

Down-regulated or lower (497):
Aacs, Abca12, Abca2, Abhd3, AC109138, AC149090, Acaca, Acat2, Acly, Acsl1, Acsl3, Acss1, Acss2, Acta1, Actn3, Adam10, Adam23, Adamts20, Adcy1, Ado, Afap1l2, Alad, Alox5, Als2, Ankrd13b,
Arhgap19, Arhgap24, Arhgap31, Arhgef10, Arhgef28, Arrdc3, Art3, Art4, Arxes1, Arxes2, Asxl3, Atp10b, Atp2a1, Atxn1, Auts2, Azin1, B3galt2, B3gnt5, B4galnt3, Baz1a, Bcar3, Bcas1, Bcl7a, Brsk2, Btbd17,
Bzw2, C1ql3, Cab39l, Cacna1a, Cadm3, Cadm4, Camk2b, Capn5, Carns1, Caskin2, Casq1, Cc2d1b, Ccn3, Ccn4, Ccser2, Cd82, Cd9, Cdc42ep1, Cdc42ep3, Cdh1, Cdkn1a, Cdkn1b, Cdkn1c, Celf2, Celsr2,
Cemip2, Cerk, Cers4, Cfap100, Chdh, Chn2, Chp2, Chst2, Cilk1, Ckm, Clcn6, Cldn12, Cldn19, Clmn, Cmtm5, Cnp, Cnppd1, Cntf, Col23a1, Cpeb1, Cpeb2, Cryab, Csnk1g3, Csrp2, Ctnnal1,
Cuedc2, Cux1, Cyld, Cyp39a1, Cyp51, D430041D05Rik, D630003M21Rik, Dagla, Dclk3, Dcun1d4, Ddah1, Ddn, Ss18l2, Depdc7, Deptor, Dhcr24, Dhcr7, Disp1, Dmd, Dock9, Drp2, Dusp15, Dusp16, Dusp18, Dusp4,
Dusp8, Dynll1, Ecscr, Efcc1, Efhd1, Egfl8, Egr2, Eif1, Elovl1, Elovl6, Elovl7, Emid1, Emp2, Eno3, Epb41l2, Epb41l4b, Epha5, Ephb6, Eps8l2, Erbb3, Fa2h, Fabp5, Fam178b, Fam53b, Far1,
Fasn, Fbxo25, Fdft1, Fdps, Fgf1, Fhl3, Filip1, Fkbp1a, Fmn2, Fnbp1, Frmd3, Fryl, Frzb, Fut8, Fxyd6, Fyn, Gal3st1, Gas2l3, Gas7, Gjb1, Gjc3, Gk5, Gldn, Glod4, Idi1-ps1,
Ubb-ps, Gm20431, GM43738, Gm9403, Gnai1, Gng2, Gpr137b, Gramd2a, Grb14, Gsdme, Gypc, H2-DMa, H2-DMb1, Hecw2, Hepacam, Hid1, Hmga2, Hmgcr, Hmgcs1, Hmox1, Hsd17b11, Hsd17b12, Hsd17b7, Hspa12a, Hspb2,
Idi1, Igf2bp2, Il16, Il34, Inka2, Insc, Insig1, Itga6, Ivns1abp, Kazn, Kcna1, Kcna2, Kcnk1, Kcnmb4, Kif13b, Kif19a, Kif1a, Kif21a, Kmt5a, Kras, Kremen1, Las1l, Lcorl, Ldlr, Lgi1,
Lgr6, Limch1, Aatk, Lpcat1, Lrrc8b, Lrrtm4, Lrtm2, Lss, Lurap1, Maf, Mag, Magi2, Magix, Mal, Maml3, Map4, Map6, Mapk8ip1, Mapre3, Matn4, Mboat1, Mbp, Megf9, Met, Metrnl,
Mgat3, Mgll, Mical3, Mid1, Mims2, Mitf, Mlec, Mlip, Mlph, Mlxip, Mme, Mmp15, Mob3b, Mpz, Mras, Msmo1, Mthfd2l, Mthfr, Mtmr2, Mvb12b, Mvd, Mvk, Mybpc2, Mycn, Myh14,
Myh4, Mylpf, Myo1d, Myo6, Myo7a, Myom1, Myom2, Myrfl, Nab2, Nacc2, Napepld, Nav1, Ncmap, Ndfip2, Ndrg1, Negr1, Nek1, Nell2, Nemp1, Nes, Nfasc, Nfkbib, Nipal1, Nkd1, Npr3,
Nr4a2, Nrbp2, Nsdhl, Osbpl1a, Ostf1, Otud7b, P2rx7, P2ry2, Pacs2, Padi2, Pals2, Pank3, Pcdh9, Pcyt2, Pea15a, Peds1, Peli2, Pex5l, Pgam2, Pim3, Pip4k2a, Plaat3, Plekha1, Plekha4, Plekha7,
Plekhf1, Plekhg2, Plekhg3, Plekhg5, Pllp, Plp1, Plxnb1, Plxnb3, Pmel, Pmp2, Pmp22, Pmvk, Pou3f1, Ppm1l, Ppp1r14c, Ppp1r16b, Prkcq, Prrg3, Prss12, Prx, Ptpdc1, Ptpn14, Ptpre, Ptprf, Pvalb,
Pxn, Qki, Rab38, Rab8b, Rabgef1, Radil, Rai14, Rap1gap, Rap2a, Rasal2, Rasgef1a, Rasgef1c, Rb1, Reln, Rhbdf2, Rhobtb3, Rhpn1, Rimklb, Rnf103, Rnf128, Rnf13, Rnf141, Rnf213, Rps12l1, Rps3a2,
Rps3a3, Rps6ka2, Rtkn, Rxrg, Ryr1, S100a3, Sack1f, Samd8, Sash1, Satb1, Sbf2, Sbspon, Sc5d, Scamp5, Scarb1, Scd2, Scn7a, Scrib, Sdk1, Sec14l5, Secisbp2l, Selenoi, Sema4c, Sema4g, Sema5a,
Sema6c, Sema6d, Serpinb6b, Sertad1, Sgk1, Sh3d19, Sh3gl3, Sh3tc2, Shc4, Shroom1, Shroom2, Shroom3, Shtn1, Sirt2, Slc25a1, Slc25a10, Slc25a27, Slc36a2, Slc6a1, Slc7a2, Slc9a3, Slc9a9, Smco3, Smtn, Snn,
Snx7, Sox10, Spag9, Spart, Specc1, Sphkap, Sptb, Sptbn5, Sptlc2, Sqle, Srd5a1, Srgap1, Srgap2, Srpk3, St6gal1, St8sia5, Stard3, Stard4, Stard5, Stard9, Stk10, Stk39, Ston1, Svip, Syn3,
Syna, Sypl2, Taldo1, Tbc1d22a, Tbxa2r, Tdrd6, Tead1, Tead4, Tesk2, Thtpa, Tiparp, Tnfaip8l1, Tkt, Tlcd3a, Tll1, Tll2, Tm7sf2, Tmem134, Tmem245, Tmem38b, Tmem63b, Tnfaip6, Tnni2, Tnnt3, Trim13,
Tsc22d4, Tspan15, Tspan17, Ttc9, Twnk, Ugt8a, Usp6nl, Ust, Utp14b, Utrn, Vat1l, Vgll3, Wasf1, Wdfy2, Wscd2, Wwp1, Ypel2, Zeb2, Zfyve19, Zfyve28, Zfp276, Zswim5

Set: Zeb2 Sciatic nerves conditional Knockout GSE74381
Study: GSE74381
